Gene list: Insoluble Proteins Enriched In Cerebellum Of 5 Wk R6/2 Mice Vs WT PMID29166617
Species: Homo sapiens
Database: Enrichr library HDSigDB Human 2021
Study: PMID:29166617
Set type: gene signatures collected for Huntington's disease research
Resource: https://www.hdinhd.org/

Genes (34):
SASH1 GPR158 RTN1 DIDO1 PGD PITPNM2 PCYT1A RNF113A RPS2 DNAJC6 OTUB1 LARP7 SLC25A11 SLC25A1 SYT2 OGDHL SIK3 EEF1G PRDX2 ACOT13 CAMSAP1 AP1B1 MTCH1 ESYT2 PRPF3
RNF126 PCDH9 PCF11 SLC1A2 SAMSN1 SSB RAB11FIP2 ACSL6 RTN3
